Abemaciclib_NCI-H460
Homo sapiens, Harmonizome dataset Tahoe Therapeutics Tahoe 100M Perturbation Atlas

Abemaciclib perturbation in NCI-H460 cell line (Tahoe Therapeutics)

Set type: drug perturbation
Association: gene-drug perturbation associations by differential expression of gene following drug perturbation
Measurement: gene expression by RNA-seq

Increased expression (100):
- ABL2 (ABL proto-oncogene 2, non-receptor tyrosine kinase)
- PM20D1 (peptidase M20 domain containing 1)
- ATP2B1 (ATPase plasma membrane Ca2+ transporting 1)
- HERC4 (HECT and RLD domain containing E3 ubiquitin protein ligase 4)
- PDLIM5 (PDZ and LIM domain 5)
- GAPDH (glyceraldehyde-3-phosphate dehydrogenase)
- GBE1 (1,4-alpha-glucan branching enzyme 1)
- DCBLD2 (discoidin, CUB and LCCL domain containing 2)
- HSP90AA1 (heat shock protein 90 alpha family class A member 1)
- RASAL2 (RAS protein activator like 2)
- ATP1B3 (ATPase Na+/K+ transporting subunit beta 3)
- KYNU (kynureninase)
- PRRC2C (proline rich coiled-coil 2C)
- CDH11 (cadherin 11)
- TRIO (trio Rho guanine nucleotide exchange factor)
- EXT1 (exostosin glycosyltransferase 1)
- DST (dystonin)
- GPC6 (glypican 6)
- DYNC1H1 (dynein cytoplasmic 1 heavy chain 1)
- COL8A1 (collagen type VIII alpha 1 chain)
- PLEKHA5 (pleckstrin homology domain containing A5)
- NRIP1 (nuclear receptor interacting protein 1)
- GNPDA1 (glucosamine-6-phosphate deaminase 1)
- CLTC (clathrin heavy chain)
- CD44 (CD44 molecule (IN blood group))
- HSPA8 (heat shock protein family A (Hsp70) member 8)
- HSP90AB1 (heat shock protein 90 alpha family class B member 1)
- MACF1 (microtubule actin crosslinking factor 1)
- P3H2 (prolyl 3-hydroxylase 2)
- ZSWIM6 (zinc finger SWIM-type containing 6)
- FMNL2 (formin like 2)
- CNOT1 (CCR4-NOT transcription complex subunit 1)
- DNAJC5 (DnaJ heat shock protein family (Hsp40) member C5)
- LRPPRC (leucine rich pentatricopeptide repeat containing)
- INTS6 (integrator complex subunit 6)
- VMP1 (vacuole membrane protein 1)
- CREB3L2 (cAMP responsive element binding protein 3 like 2)
- FNIP1 (folliculin interacting protein 1)
- VCL (vinculin)
- ELL2 (elongation factor for RNA polymerase II 2)
- SEMA3C (semaphorin 3C)
- ATP13A3 (ATPase 13A3)
- PDE10A (phosphodiesterase 10A)
- AUTS2 (activator of transcription and developmental regulator AUTS2)
- GPHN (gephyrin)
- IGFBP3 (insulin like growth factor binding protein 3)
- MYO10 (myosin X)
- PUM2 (pumilio RNA binding family member 2)
- ASCC3 (activating signal cointegrator 1 complex subunit 3)
- CTIF (cap binding complex dependent translation initiation factor)
- HSPD1 (heat shock protein family D (Hsp60) member 1)
- LRRFIP1 (LRR binding FLII interacting protein 1)
- AGTPBP1 (ATP/GTP binding carboxypeptidase 1)
- MCTP1 (multiple C2 and transmembrane domain containing 1)
- MAP7 (microtubule associated protein 7)
- AP3B1 (adaptor related protein complex 3 subunit beta 1)
- CANX (calnexin)
- HNRNPC (heterogeneous nuclear ribonucleoprotein C)
- PDE7B (phosphodiesterase 7B)
- APP (amyloid beta precursor protein)
- HNRNPU (heterogeneous nuclear ribonucleoprotein U)
- LAMC1 (laminin subunit gamma 1)
- GOLGA4 (golgin A4)
- NF1 (neurofibromin 1)
- MARK3 (microtubule affinity regulating kinase 3)
- NHS (NHS actin remodeling regulator)
- RAPH1 (Ras association (RalGDS/AF-6) and pleckstrin homology domains 1)
- NFX1 (nuclear transcription factor, X-box binding 1)
- HSPA5 (heat shock protein family A (Hsp70) member 5)
- SLC2A13 (solute carrier family 2 member 13)
- UBR3 (ubiquitin protein ligase E3 component n-recognin 3)
- HIVEP2 (HIVEP zinc finger 2)
- RPS4Y1 (ribosomal protein S4 Y-linked 1)
- PTPRM (protein tyrosine phosphatase receptor type M)
- SND1 (staphylococcal nuclease and tudor domain containing 1)
- MED13 (mediator complex subunit 13)
- CORO1C (coronin 1C)
- PKM (pyruvate kinase M1/2)
- P4HB (prolyl 4-hydroxylase subunit beta)
- RPS6KA3 (ribosomal protein S6 kinase A3)
- SESTD1 (SEC14 and spectrin domain containing 1)
- TPM3 (tropomyosin 3)
- SMOC1 (SPARC related modular calcium binding 1)
- PAPOLA (poly(A) polymerase alpha)
- TGFBR1 (transforming growth factor beta receptor 1)
- SLC4A7 (solute carrier family 4 member 7)
- ENAH (ENAH actin regulator)
- OLA1 (Obg like ATPase 1)
- COPA (coat protein complex I subunit alpha)
- TOP1 (DNA topoisomerase I)
- SMG1 (SMG1 nonsense mediated mRNA decay associated PI3K related kinase)
- ADIPOR2 (adiponectin receptor 2)
- RAB10 (RAB10, member RAS oncogene family)
- SEC61A1 (SEC61 translocon subunit alpha 1)
- CHD1 (chromodomain helicase DNA binding protein 1)
- HDLBP (high density lipoprotein binding protein)
- RO60 (Ro60, Y RNA binding protein)
- KIF21A (kinesin family member 21A)
- PRELID2 (PRELI domain containing 2)
- EIF4B (eukaryotic translation initiation factor 4B)

Decreased expression (100):
- CD55 (CD55 molecule (Cromer blood group))
- CYP1B1 (cytochrome P450 family 1 subfamily B member 1)
- GDA (guanine deaminase)
- TPT1 (tumor protein, translationally-controlled 1)
- NALF1 (NALCN channel auxiliary factor 1)
- TMSB10 (thymosin beta 10)
- RASSF8 (Ras association domain family member 8)
- NAMPT (nicotinamide phosphoribosyltransferase)
- VIM (vimentin)
- TGFBI (transforming growth factor beta induced)
- RPLP1 (ribosomal protein lateral stalk subunit P1)
- RPL35A (ribosomal protein L35a)
- PYGL (glycogen phosphorylase L)
- FTL (ferritin light chain)
- PTPN12 (protein tyrosine phosphatase non-receptor type 12)
- WSB1 (WD repeat and SOCS box containing 1)
- PCBP3 (poly(rC) binding protein 3)
- FN1 (fibronectin 1)
- SPOCK1 (SPARC (osteonectin), cwcv and kazal like domains proteoglycan 1)
- ADAMTS6 (ADAM metallopeptidase with thrombospondin type 1 motif 6)
- SOX4 (SRY-box transcription factor 4)
- DGKD (diacylglycerol kinase delta)
- RPS27A (ribosomal protein S27a)
- STC1 (stanniocalcin 1)
- PTMA (prothymosin alpha)
- MAML3 (mastermind like transcriptional coactivator 3)
- RPL31 (ribosomal protein L31)
- NPAS2 (neuronal PAS domain protein 2)
- OGA (O-GlcNAcase)
- SERPINE2 (serpin family E member 2)
- PSD3 (pleckstrin and Sec7 domain containing 3)
- CNOT2 (CCR4-NOT transcription complex subunit 2)
- IGF1R (insulin like growth factor 1 receptor)
- RTN1 (reticulon 1)
- RPL38 (ribosomal protein L38)
- EPB41L3 (erythrocyte membrane protein band 4.1 like 3)
- TBC1D8 (TBC1 domain family member 8)
- NDRG1 (N-myc downstream regulated 1)
- TMX4 (thioredoxin related transmembrane protein 4)
- RPS8 (ribosomal protein S8)
- PLCB1 (phospholipase C beta 1)
- RPL37A (ribosomal protein L37a)
- TBXT (T-box transcription factor T)
- NT5C2 (5'-nucleotidase, cytosolic II)
- TFPI2 (tissue factor pathway inhibitor 2)
- PPP1R3C (protein phosphatase 1 regulatory subunit 3C)
- TMSB4X (thymosin beta 4 X-linked)
- MFF (mitochondrial fission factor)
- BTG1 (BTG anti-proliferation factor 1)
- NTN4 (netrin 4)
- OASL (2'-5'-oligoadenylate synthetase like)
- KDM5B (lysine demethylase 5B)
- RPS19 (ribosomal protein S19)
- RPL9 (ribosomal protein L9)
- PTGR1 (prostaglandin reductase 1)
- TM4SF1 (transmembrane 4 L six family member 1)
- CTNND2 (catenin delta 2)
- GNAS (GNAS complex locus)
- RPL26 (ribosomal protein L26)
- BMERB1 (bMERB domain containing 1)
- CRLF2 (cytokine receptor like factor 2)
- PHF21A (PHD finger protein 21A)
- RPL36A (ribosomal protein L36a)
- PJA2 (praja ring finger ubiquitin ligase 2)
- RPS24 (ribosomal protein S24)
- MXI1 (MAX interactor 1, dimerization protein)
- SRGN (serglycin)
- HLA-B (major histocompatibility complex, class I, B)
- ESM1 (endothelial cell specific molecule 1)
- PITPNC1 (phosphatidylinositol transfer protein cytoplasmic 1)
- CTSL (cathepsin L)
- RPS6 (ribosomal protein S6)
- RPL37 (ribosomal protein L37)
- RPL12 (ribosomal protein L12)
- ZMYND8 (zinc finger MYND-type containing 8)
- RPS12 (ribosomal protein S12)
- DHRSX (dehydrogenase/reductase X-linked)
- CCDC68 (coiled-coil domain containing 68)
- IFIH1 (interferon induced with helicase C domain 1)
- PDGFA (platelet derived growth factor subunit A)
- TPM4 (tropomyosin 4)
- HLA-A (major histocompatibility complex, class I, A)
- YBX3 (Y-box binding protein 3)
- VDAC1 (voltage dependent anion channel 1)
- ZFHX3 (zinc finger homeobox 3)
- ADARB2 (adenosine deaminase RNA specific B2 (inactive))
- BCAS3 (BCAS3 microtubule associated cell migration factor)
- ABL1 (ABL proto-oncogene 1, non-receptor tyrosine kinase)
- SLC16A6 (solute carrier family 16 member 6)
- RPS27 (ribosomal protein S27)
- IRS2 (insulin receptor substrate 2)
- FTH1 (ferritin heavy chain 1)
- PHLDB2 (pleckstrin homology like domain family B member 2)
- SBF2 (SET binding factor 2)
- CALD1 (caldesmon 1)
- CDC42BPA (CDC42 binding protein kinase alpha)
- ABLIM1 (actin binding LIM protein 1)
- PRG2 (proteoglycan 2, pro eosinophil major basic protein)
- UBC (ubiquitin C)
- FRMD4B (FERM domain containing 4B)
